GSK3B_knockdown_208_GDS4305
Homo sapiens, Enrichr library Kinase Perturbations from GEO

Study: GDS4305
Set type: genes differentially expressed after knockdown, knockout, mutation or overexpression of the named gene
Resource: http://www.ncbi.nlm.nih.gov/geo/

Up-regulated or higher (300):
ABCC6, ACRV1, ADAM7, ADNP2, ADRA1A, AFF3, AGFG2, AKR7A2, ALDH9A1, ANP32B, ANXA6, AP1S2, AP3D1, APOA1, APOBEC2, ARF5, ARHGEF15, ARL3, ART4, ATAD2B, ATG2A, ATP2A2, ATP6AP2, ATP6V0E1, ATP6V1D,
B2M, B4GALT4, BAG6, BECN1, BEST2, BMP2, BRD8, BTN2A2, C11orf16, CA9, CACNA1C, CALD1, CAMSAP1, CAPG, CASP4, CBR3, CCR7, CDC5L, CDH19, CDH2, CDH22, CEP43, CEP72, CERS2, CHST8,
CLDN3, CNN1, CNNM3, CNNM4, COL6A1, COQ10B, CPE, CRACDL, CRH, CRK, CROCCP3, CXXC1, CYB5R3, CYP2A13, CYP3A5, DDR1, DDX27, DENND4C, DGCR11, DHDDS, DIPK2B, DMWD, DNAJC6, DNALI1, DRG1,
DSCC1, DVL3, EDA, EFCAB11, EFR3A, EFR3B, EMC3, EN1, EPHX2, ETV1, EXOC7, F8A1, FABP1, FAIM2, FAM110B, FAM215A, FARP2, FCN2, FGFR3, FHL5, FLII, FOXD3, FOXJ2, FSTL4, FZD3,
GAGE3, GAP43, GDF2, GMFG, GNAL, GNG13, GNRHR, GPR135, GPRASP1, GRAP, GRIA3, GRP, GSN, H2AC15, HBEGF, HBQ1, HES1, HES2, HGS, HIF1A, HLA-DOA, HRC, HRG, HSD17B4, HTN1,
IGKV1OR2-108, ING3, INPP5F, INTS8, IRGQ, ISL1, ITGAM, ITGB3, ITPK1, ITPRID2, KCNJ3, KDM6B, KIAA1654, KIR3DL1, KLHDC10, KLHL35, KLK3, KRT20, LAPTM5, LEMD3, LGALS3, LIN7B, LMAN2, LOC441601, LONRF3,
LOX, LRP6, LRRN2, LTA, LYN, MAPRE3, MARK1, MBP, MEPE, METTL17, MLX, MON2, MPO, MRPS35, MTF1, MTUS1, MUC3B, MUC7, MYL2, MYL7, MZT2B, NAGK, NARF, NENF, NGLY1,
NOTCH2, NOVA1, NOX3, NPHP1, NPHS1, NPY2R, NR5A1, NRIP2, NSG2, NTNG1, ODF1, OXA1L, P2RX2, PARD3, PARD6B, PCDHA9, PCDHGC3, PCGF3, PCSK1, PDCD6, PDIA2, PDLIM4, PDZK1IP1, PER1, PGAM2,
PLD1, PLS3, POU2F2, PPP1CC, PRDM2, PRIM1, PRSS22, PRSS23, PRY, PTPN21, PTPRJ, PYY, RAB20, RAB33A, RABEP2, RBPMS, REC8, REV1, RNF103, RPS13, RRAS2, RS1, RUFY1, RUNX1T1, RYR2,
SALL1, SBSPON, SCN7A, SDC1, SEC11A, SEC14L1, SEPTIN4, SERPINB3, SERTAD2, SET, SLC12A9, SLC26A3, SLC30A5, SLC7A4, SLCO1B3, SMAD6, SMIM8, SNAP25, SPAG11B, SPG21, SPO11, SPRED2, SRP14, ST6GAL1, STRADA,
STX18, SULT1C2, SUSD6, SYBU, TAC3, TAOK2, TAP1, TCN2, TEX2, TFPI, TGFBR2, TGFBR3, TGM2, THY1, TIMP3, TLL2, TM6SF2, TMBIM6, TMEM209, TMX4, TPTE, TRAPPC4, TRPC3, TSHZ2, TTC38,
TTTY2, TUB, TULP2, UBAP2, UCP3, USP33, USP7, VAPA, VAV1, VCAN, VEZF1, VTN, WASF2, WDR83OS, WIPF2, WNT11, WNT3, XCL2, YTHDF1, ZNF148, ZNF214, ZNF432, ZNF682, ZNF75D, ZSWIM8

Down-regulated or lower (300):
ADCY8, GLMN, USP2, TNFAIP8, ATP5PB, HS3ST1, PPIB, EPB41L5, F12, RPF1, SLC13A3, FHL3, NLGN4Y, GK2, RRAD, FGA, TTC21B, PTDSS1, USP9X, SLC6A1, TNP2, GALNT2, PIGQ, EIF4H, RBMX2,
HEY1, RFC1, DROSHA, PAPOLB, PPRC1, ANGPT1, GDF10, PSMA6, TRIM27, GTPBP8, TAP2, VAV2, TTTY15, PPID, GEMIN7, HLA-DRB4, FUT2, ZNF362, CRYGD, KIR2DL5A, DPH2, TMEM165, TBCA, CA1, PCDH8,
SNPH, GRIN2D, CYP3A4, ARL1, MBNL1, TRRAP, KCNS1, SNX7, MAML3, ERICH1, RAB3IL1, UTP14A, NRCAM, PPARA, EPB41L4B, PMM2, AMH, ERAP2, ZBTB7A, AASDHPPT, FOXF2, MBD3, SCAF8, FRMD4B, CHP1,
FBXO22, DPP6, PLA2G2A, MRPL15, MCMBP, TACSTD2, RALGPS2, KLHDC8A, PRMT1, MYOT, MAP3K9, CLNS1A, THOC2, RGS19, TRDMT1, TSPAN2, KCNN4, ZNF750, KLRA1P, BEX1, CYLC2, PRPF19, SYNE1, DMXL2, THSD4,
POLR1B, CHRNB3, USB1, ZNF80, KLF12, ADI1, ERBB3, KLHL41, BUB3, RBPJ, PLSCR3, GART, POF1B, UQCRB, SUPT20H, DRD3, DNAJC10, SNRNP70, NOC3L, ALOX5, CETP, PRR5L, FHOD3, RC3H2, FAF2,
BTD, PAH, MAPK8IP1, MAP2K2, GPSM3, GAR1, AKAP5, ARL14, RPL7, MRPL41, DDX19A, EVI5, KRT13, MAOA, CHSY1, GIP, ZNF410, SHISA6, ZFP37, METTL8, FOXE1, SEMA4C, TMED3, FNBP1, CCDC181,
CYP2U1, IFNA17, CDH17, CDA, FOXA2, POPDC2, AK2, LIPE, VIPR1, OGDH, COX6C, SLC16A7, SLC39A6, PICALM, OAS2, YWHAB, RAPSN, NR6A1, PRR16, SLC6A4, PPP2R2A, MNT, SLCO1C1, CEACAM6, COBLL1,
KPNA1, CCDC144A, CDKL2, ZC3H7A, MED20, TRAC, TCF20, WDR45B, PRR15L, JCHAIN, SLC7A9, FRZB, TMEM33, EIF3K, CCT4, CFI, CAMK2A, ZFP36L1, TNFSF15, CCDC146, SPTBN1, ALPK1, LRCH1, ADAMTSL3, MTSS2,
DCX, ARHGAP35, GLULP3, GPR176, ASXL2, NUP43, SERPINF2, ELAC2, SULT2A1, CHRNA4, INS, FAM86C1P, P2RX5, PTPN7, TMEM163, RAB5A, CKM, MATN2, PES1, TJP1, HTR2A, SLC10A1, UBE3A, GNLY, ASAP1,
KRT8P17, RAD54L2, TBX2, SIDT1, MRM1, ZNF639, RNF25, RAB17, PUS1, GAL3ST4, AQP4, SPCS1, PITPNM1, OLFM4, CCAR2, TCF3, PATZ1, TMEM50A, DCAF16, PSG5, MRPL46, EDDM3A, STAP1, WWP1, ATP5ME,
LUZP2, APEH, EEF1E1, DBP, DDB1, SUSD5, NXT2, CEP97, GTF2E1, LUC7L3, SCIN, OR2J3, COL4A6, ACSL4, TSFM, NRG2, APOC4, HRH1, MGAT4B, KCTD3, EIF3B, FRMPD1, ACKR1, BGN, CYCS,
TAF1A, MYH3, COL19A1, LINC00472, LRIF1, MYH10, DPPA4, COPS7B, IGF1R, GPLD1, YTHDC1, ABCB4, PUS3, AGER, PTPRG, RABGAP1L, ICE1, ZNF444, SUPV3L1, NPAS2, MMP16, KIR3DX1, MEPCE, SOCS1, NFKB2
